CPC019 VCAP 24H-BRD-K34092011-10.0
Homo sapiens, Enrichr library LINCS L1000 Chem Pert

Set type: genes differentially expressed after treatment with a drug or compound
Resource: https://clue.io/

Up-regulated or higher (64):
PPP2R3C, KCTD14, CCDC144A, CACNB2, PKP3, BBIP1, CACNA1I, ITGBL1, DUOX2, GNAT1, ANGPT2, DTNA, HAVCR1, HESX1, CDK1, PPP2R5D, ZXDC, GPER1, ATP5MJ, CRB1, APEH, IQGAP1, MEST, FGA, CLN8,
SPAG7, ACTB, ATF2, NUBP2, ITIH3, SKIC2, DECR2, SLC35F2, CAPN10, OTOF, ZXDB, NEU2, CAPRIN1, IDH3A, BMP1, AKT1, DDR2, ASPN, ATXN2L, EPCAM, AHCYL2, PIN1P1, CCNA2, APOE, TALDO1,
SRCAP, KBTBD11, FBXO24, ATRAID, WASHC3, CDKN2D, ADAR, TANC2, FDFT1, IGHM, DLGAP2, PLS1, ALDH1A3, ETAA1

Down-regulated or lower (42):
- APOE (apolipoprotein E)
- CROCC (ciliary rootlet coiled-coil, rootletin)
- ATP2B2 (ATPase plasma membrane Ca2+ transporting 2)
- CASP7 (caspase 7)
- CASP3 (caspase 3)
- RBM15B (RNA binding motif protein 15B)
- BRCA2 (BRCA2 DNA repair associated)
- ZMYND11 (zinc finger MYND-type containing 11)
- CYP2C9 (cytochrome P450 family 2 subfamily C member 9)
- TADA3 (transcriptional adaptor 3)
- EED (embryonic ectoderm development)
- C6orf62 (chromosome 6 open reading frame 62)
- GABRQ (gamma-aminobutyric acid type A receptor subunit theta)
- GART (phosphoribosylglycinamide formyltransferase, phosphoribosylglycinamide synthetase, phosphoribosylaminoimidazole synthetase)
- SHB (SH2 domain containing adaptor protein B)
- GGNBP2 (gametogenetin binding protein 2)
- DGKA (diacylglycerol kinase alpha)
- APOC4 (apolipoprotein C4)
- SRC (SRC proto-oncogene, non-receptor tyrosine kinase)
- LINC00652 (long independently transcribed non-coding RNA 652)
- DERA (deoxyribose-phosphate aldolase)
- HMBS (hydroxymethylbilane synthase)
- CNOT4 (CCR4-NOT transcription complex subunit 4)
- DLEC1 (DLEC1 cilia and flagella associated protein)
- SMNDC1 (survival motor neuron domain containing 1)
- GUF1 (GTP binding elongation factor GUF1)
- CABIN1 (calcineurin binding protein 1)
- YJU2 (YJU2 splicing factor homolog)
- HLA-DRA (major histocompatibility complex, class II, DR alpha)
- MBNL2 (muscleblind like splicing regulator 2)
- DKC1 (dyskerin pseudouridine synthase 1)
- HIGD1A (HIG1 hypoxia inducible domain family member 1A)
- IL17RC (interleukin 17 receptor C)
- ASGR2 (asialoglycoprotein receptor 2)
- MICALL1 (MICAL like 1)
- HNRNPL (heterogeneous nuclear ribonucleoprotein L)
- RAB27A (RAB27A, member RAS oncogene family)
- CGA (glycoprotein hormones, alpha polypeptide)
- ADAM5 (ADAM metallopeptidase domain 5 (pseudogene))
- ST7 (suppression of tumorigenicity 7)
- DDX27 (DEAD-box helicase 27)
- JADE2 (jade family PHD finger 2)
